# LJP008 HEPG2 24H-CGP-60474-0.37

Organism: Homo sapiens
Source: Enrichr library LINCS L1000 Chem Pert
Set type: genes differentially expressed after treatment with a drug or compound
Resource: https://clue.io/

Up-regulated or higher (122):
MINDY1, OS9, OPHN1, CCL8, CXCL11, LYZ, EPB41L3, HOXB2, GDF15, STC1, LAMP3, TRIB2, OAS2, SCARB1, PCP4, SERPINE1, NR4A2, ADGRF5, CSRP2, ENOSF1, TPP1, ENO2, ENPEP, IL6ST, AOX1,
ATP6V0E2, SVIL, DST, ASAP2, KCNJ2, FOSL1, S100A4, G0S2, TMT1A, PTGS1, OLFM4, NEBL, PPT1, TM2D1, NELL2, TOMM34, GRIA2, SHC1, ALDH5A1, IGFBP2, ENSA, SH3BGRL3, NUPR1, DRAP1, IL2RG,
GALNT12, QPCT, BSCL2, SLC35E3, CD47, SCPEP1, SCARB2, EDNRA, CREG1, NEFH, HLA-DQB1, TRIL, ALDH1A2, SULF1, GUSB, CDC42, CXCL8, SDC2, SNX10, RND3, CPM, STAT1, DACH1, S100A10, PSAP,
HLA-DPB1, HSPB8, MAN2B1, NR2F1, GPNMB, PLCB4, CYP4B1, TPD52, CD3E, HOXB6, SH3GLB2, FGF13, COL5A2, PDE4DIP, IFI44L, EGR2, ADCY1, IFRD2, CDKN1A, EMP1, VIM, RTN1, NIBAN1, MME, NBPF10,
UCHL1, EGFL6, CCL4, MDFIC, CDKN1C, ECM1, CPVL, FUCA1, SCD5, RSAD2, TCTA, TMSB15A, COL3A1, IFITM1, COL6A3, EGR1, FBLN1, CCN2, LUM, POSTN, PLOD2, ANPEP

Down-regulated or lower (118):
ADGRG6, AKR1B10, ARG1, ARPP19, ASS1, ATP1B1, BTG1, BUB3, CA12, CA2, CASP7, CCNA2, CCNB2, CD24, CDC20, CDC25A, CDKN2A, CEBPA, CFLAR, CHORDC1, CKS2, CPA3, CRLF1, CTSE, CXCL12,
CXCL14, DCPH1, DDX3Y, DNAJB1, EIF1AY, EIF5, ERBB2, FASTKD5, FCGBP, FGFR2, GLRX, GPRC5B, HAL, HEATR1, HMGCS1, HNRNPD, HOPX, HPGD, HSD17B2, HSPA1A, HSPA8, HSPH1, IGHM, IGKV1-5, IGL,
IGLJ3, IL1R2, IVNS1ABP, JAG1, JCHAIN, JMJD6, KDM5D, KIT, KLK10, KLK11, KLK5, KLK6, KPNA2, KRT1, KRT10, KRT14, KRT17, KRT6B, LOC100505650, LTF, LY6D, MAP4K4, MARCKS, MREG, MTUS1,
NOP56, NPEPL1, NR1H2, NSG1, NUP62, PCNA, PDZK1IP1, PLEKHJ1, PLK1, PNP, PPP2R2A, PSMG1, RAE1, RASSF2, S100A7, S100A9, S100P, SCGB2A2, SEC24B, SIRPA, SNCA, SNRPB, SNRPB2, SOSTDC1, SPINK1,
SPRR1A, SPRR1B, TCP1, TF, TGFBR2, TIMM9, TLE1, TLE4, TOP2A, TRIM29, TUBB2A, TXLNA, TYRP1, UBE2C, UBE3C, UGT2B17, XBP1, ZMYM2
